Organism: Homo sapiens
Source: Enrichr library LINCS L1000 Chem Pert Consensus Sigs
Set type: genes differentially expressed after treatment with a drug or compound
Resource: https://maayanlab.cloud/sigcom-lincs/#/Download

Up-regulated or higher (247):
ABCC3, ADAMTSL3, ADARB1, ADGRE5, ADH1B, AKR1C3, ALDH2, ALDH3A1, ALDH3A2, ALOX5, ANKRD49, AOX1, AP1S1, APH1A, ARFGAP3, ARMCX6, ARNT2, ASL, ATP5F1C, ATXN10, AXIN1, B3GNT2, BAG3, BCL7A, BMP4,
CADM1, CANT1, CBS, CCL19, CCNB1, CCNB1IP1, CCR7, CD2, CD40, CD79A, CEP68, CEP70, CERK, CHGB, CHMP6, CIRBP, CKB, CLIP2, CLIP3, CNN3, CNPY3, COCH, COG5, COL18A1, CS,
CSGALNACT1, CST3, CSTA, CTBP2, CTSC, CTSH, CTSZ, CXCL13, CXCL9, CYBRD1, CYFIP2, CYP1B1, DCXR, DDAH1, DEPTOR, DERA, DHTKD1, DKK1, DLD, DVL3, EFEMP1, EIF1AY, EIF2AK1, EMC9, EPB41L4B,
EPHX1, EPS8, F5, FABP6, FAM3C, FBLN1, FGG, FHL1, FMO5, FXYD1, FXYD2, FZD2, FZD5, G6PD, GABBR1, GALC, GALNT12, GCHFR, GEM, GNG11, GNMT, GPRASP1, GRB14, GSE1, GSTA4,
GSTT1, HACD1, HDDC2, HIRA, HLA-DMB, HLA-DPA1, HLA-DPB1, HLA-DQA1, HLA-DQB1, HLF, HMGCS1, HMGN3, ID1, IDH2, IDO1, IGFBP1, IL2RB, IRF8, JCHAIN, KCNN2, KLHL9, KRT81, KYNU, LAMP3, LGALS2,
LMNB1, LMO3, LMO4, LRP5, LSP1, LSS, LTF, LYN, MAL, MAOA, MEIS2, MET, MGAT2, MLF2, MMP14, MS4A1, MS4A6A, MSRB1, MSRB2, MTMR14, MUC5B, MZT2A, NCAM1, NEDD9, NFE2L3,
NID2, NIPSNAP2, NME4, NMT2, NMU, NQO2, NR2F1, NR4A1, OGFOD3, OLFM4, OXA1L, PACSIN3, PCP4, PDP1, PFKL, PHLDA2, PHYH, PIP5K1A, PKD2, PLA2G4A, PLAGL2, PLCB1, PLOD2, PLXNB2, PLXNC1,
POLR2J, PON3, PPP1R3C, PPP3CA, PRAME, PRF1, PRKACB, PRKAG2, PRKCA, PRR15L, PTGER4, PTPRM, QPCT, RAD23B, REG1A, REPIN1, RHOB, RHOBTB3, RNF130, RNF144A, ROGDI, RPP38, RPS4Y1, RRS1, RUNX3,
RXRA, SERPINB9, SERPINE2, SHOX2, SIDT2, SIPA1, SLC12A8, SLC25A46, SLC37A4, SLC38A10, SLC3A1, SLC7A5, SOX9, SPOP, SPP1, SPTSSA, SRC, SSBP2, SSX1, ST3GAL5, STC1, STIMATE, STUB1, SVIL, TFPI2,
TGFB1, TGFBI, TGFBR2, TGM2, THSD7A, TM7SF2, TMEM106B, TMEM126B, TNC, TPD52L1, TRAF4, TRIB2, TSC2, TSC22D1, TST, TXNDC9, USP13, WASHC4, WFDC2, YME1L1, ZNF277, ZNF423

Down-regulated or lower (249):
A2M ABCC4 ABCC5 ABHD6 ACAT2 ACKR3 ADAM28 ADAM9 ADD3 ADIRF AGL AGTR1 AHNAK ALDH3B2 AMIGO2 ANO1 APBB2 AQP3 ASCL1 ASRGL1 ATF3 ATG3 ATP8B1 AZU1 BBOX1
BCAP31 BCAS1 BHLHE41 BMP2 BMP6 CAB39 CALCA CASP7 CAV1 CD36 CD53 CD69 CDH1 CGA CHODL CLDND1 CLEC11A CLEC3B CLIC5 CMTM6 CNIH3 COL17A1 COMP CRABP2 CRIM1
CSRP2 CTSE CTSG CXCL14 CXCL2 CXCL5 CYB5R2 DCPH1 DHCR24 DHRS2 DNAJA1 DNAJB6 DOK5 E2F2 EFNB2 EIF4G2 ELOC ENPP1 ERLIN1 ESR1 F2RL1 FABP4 FASTKD5 FCGBP FERMT1
FGF13 FGFR1 FN1 FOXF1 FXYD3 GALNT6 GAS1 GAS6 GLDC GLUL GOLT1B GPX2 GRAMD1C GRK5 GRP GSTM3 HECA HIPK3 HOMER3 HOPX HOXB2 HOXC6 HSD17B2 HSP90B1 HSPA1A
HSPA5 HSPA8 IFI27 IFNAR2 IFNGR1 IFRD2 IKBKE IL36G IRAK1 ISG15 ITGAV IVL KDM3A KDSR KHDRBS3 KLK10 KLK6 KRT14 KRT17 KRT23 KRT6B LAMB3 LAMC2 LAPTM4A LPL
LYPLA1 MAGED2 MANF MAP7 MAPT MAST4 MMP10 MSLN MSX1 MT1F MTM1 MYLK NANOG NOLC1 NPIPB3 NPY1R NR2C1 NR3C1 NRIP3 NRN1 NSDHL NTRK2 NUP85 NUP93 OLR1
OXTR PBX3 PCDH17 PCM1 PCSK5 PDE2A PEG3 PELI1 PFKFB3 PGAM1 PIK3C2B PKP1 PLAAT4 PLAT PLLP PODXL PPIF PRNP PSCA PTHLH PTN PTPRN2 PTX3 PUF60 QPRT
RAB11FIP1 RAPGEF5 RASGRP3 RASSF2 RBM34 REEP5 RGCC RGL1 RND3 RNF11 S100P SCGB1D2 SCGB2A1 SCGB2A2 SCP2 SCUBE2 SERPINA3 SERPINA5 SLC2A3 SLC39A6 SLC75A1 SLCO3A1 SMAD3 SPARCL1 SPIN1
SPINK1 SPON1 SPRR1A SPRR3 SRPX2 SSH3 SST STAP2 STC2 SYNM TAC1 TAGLN TBC1D12 TBX3 TCN1 TENT5C TEX10 TFF3 TGIF1 TIMM17B TM9SF3 TMBIM6 TMEM41B TNFAIP3 TNFAIP6
TP53BP2 TPBG TPD52 TRAM1 TRIM14 TRIM29 TRPS1 TSPAN5 TXNIP UPK1A UPK1B USP6NL VAMP8 VNN1 VPS28 WDTC1 WIF1 XPO7 YIPF6 ZBTB20 ZBTB43 ZMYND8 ZNF586 ZNF83

Gene set: Abacavir
